Organism: Homo sapiens
Source: Enrichr library LINCS L1000 Chem Pert
Set type: genes differentially expressed after treatment with a drug or compound
Resource: https://clue.io/

Up-regulated or higher (159):
PIN1P1, SLC5A6, TCP11L1, MIS18A, MAP3K4, C11orf71, WSB2, WNT7A, RASA1, PCNX1, EDEM3, PRCP, LSM14A, PMEPA1, ACRV1, ATXN2L, HIC2, CCND2, NEU2, ZNF814, DNMT3L, CMAS, GSC2, EPB41L1, ETV2,
C1QA, FNDC4, PAGR1, WWC2, SRCAP, DCTD, MTMR7, BEST2, CA12, ERBB3, CLCN7, FOXC2, GHR, IFT22, GINS3, BHMT2, FBXL12, CTSB, EP400, RANBP9, ACO2, L1CAM, DTX2, HIGD2A, OGFRL1,
MCTP1, GOLGA1, CCNA1, KDM6A, PTK2B, TMEM97, TAF1A, ECEL1, TMEM184B, DR1, MEIS3P1, NAXD, TGM2, COPZ2, C1QB, AP1S1, CRH, CPNE3, COPS8, PDE3B, NEUROG3, SMC1A, SLC2A6, CR1, NRXN3,
HIGD1B, AP1S2, MTERF3, RENBP, FAM234B, TAF7L, WASHC3, VCAM1, KCND2, GADD45A, DSG2, CCDC59, VWA7, GRK6, ZNF586, CORO1A, ADH5, PLPBP, DSTNP2, ESR1, ZNF783, COPS7B, KLHL35, ANKRA2, UBAP2L,
MARS1, UBQLN2, CDK13, ZNF816, CXCL5, MAP2K2, CRISP1, NPAS2, SPP1, PNP, NOLC1, BATF, ATXN1, ATP6V0A2, ZNHIT2, GTF2E2, CCKBR, CMPK1, ITGB4, APOE, LOXL2, CHRD, BCL7C, NOTCH1, EDA,
BRCA2, HSPA1L, DST, PBX1, NOX4, MPIG6B, RAB3GAP2, ASB4, MT1G, A4GALT, ARID1A, NR3C1, CDK10, LAP3, EI24, NPHP4, GNAQ, TLR5, AKR1C2, BMP15, NBR1, CLDN18, ARHGAP28, UGGT1, CALU,
ISYNA1, ATP6AP2, FZD9, CLTA, NCR3, CHRDL1, NFIB, NRXN2, CACNA1D

Down-regulated or lower (178):
H2AC8 FGFR2 ATP5MG CALML3 CTAG2 MAPKAPK2 GNAS RUVBL1 MACF1 GMIP PCM1 UBE3C TMCO1 TFDP1 RLBP1 ATP5MJ CROCC RFX5 JMJD6 ILK BLCAP ADAM28 EVX1 ARHGAP25 METRN
ASMT CAPN3 CDKN1C CES3 BTN3A1 CREB1 B3GALT1 EPRS1 APAF1 DUSP4 PSME2 CALML4 SRC UBE3B DDX46 CNTFR SGF29 EED DUSP3 CNPY2 GH1 FBXO11 C2CD2 ACTR5 CSPG5
LSR TOP2A COL5A1 CAMK2G FZD1 CADM4 ASB1 CHAT AP1M2 NALF2 ACVR1 DKK3 SH3BP5 ANKRD27 ALG12 ANK1 NUP133 MYL9 NUS1P3 EYA2 GAPDH GPR161 LINC00574 DAXX AKR1C1
FOXD2 KDSR APPBP2 AKT3 CENPA FBXW4P1 AMACR BLK MYO1F HLA-DRA CD84 ACTR2 DMAC2L COMMD4 BHLHE40 FAM13A GPATCH8 ASB9 DEGS1 GFI1B MVB12B AASDHPPT ZC2HC1C TPD52L2 RECK
EFNA4 CHIC2 HDGFL3 TIMM9 SLC25A46 RITA1 GPATCH3 STAT5B VPS72 CAPRIN1 KYAT3 DDX3X CDH18 ADAMTS9 HAMP GTPBP4 GK OXSM DDX18 BMP5 RAB21 SCRN1 DCAF7 ALX3 CDC14B
LYRM1 FDFT1 TCERG1 CUL4A DICER1 NPRL2 CYP1A1 CDV3 CD24 PPAN CDK5RAP3 TIMM17B DOK2 CDKL5 LINC00652 DTNB EML3 CNOT7 CD47 FHL1 BOP1 NIPSNAP1 CYB561D2 ELF4 C6orf62
AURKA PSG6 YJU2 DCK CENPE AIMP2 HROB OXCT1 AMH PRR15L COPB2 BIN1 EHBP1 GRN CCL18 CDC14A ARHGEF12 ADCY1 ATP2A3 HLA-DMA BTF3 BCKDK MYBL2 ARMC8 CD209
KNL1 LINC01565 ACTB

Set: CPC012 PC3 24H-trichostatin a-10.0
